# LJP008 HCC515 24H-belinostat-0.12

Organism: Homo sapiens
Source: Enrichr library LINCS L1000 Chem Pert
Set type: genes differentially expressed after treatment with a drug or compound
Resource: https://clue.io/

Up-regulated or higher (45):
- PLAT (plasminogen activator, tissue type)
- COL1A1 (collagen type I alpha 1 chain)
- TFPI (tissue factor pathway inhibitor)
- ST6GAL1 (ST6 beta-galactoside alpha-2,6-sialyltransferase 1)
- CX3CR1 (C-X3-C motif chemokine receptor 1)
- COMP (cartilage oligomeric matrix protein)
- IL6ST (interleukin 6 cytokine family signal transducer)
- VCAN (versican)
- CORO1A (coronin 1A)
- RAPGEF5 (Rap guanine nucleotide exchange factor 5)
- STC1 (stanniocalcin 1)
- SLC2A5 (solute carrier family 2 member 5)
- COL6A2 (collagen type VI alpha 2 chain)
- BASP1 (brain abundant membrane attached signal protein 1)
- OLFM4 (olfactomedin 4)
- COL10A1 (collagen type X alpha 1 chain)
- CD200 (CD200 molecule)
- RTN1 (reticulon 1)
- S100A7 (S100 calcium binding protein A7)
- MAF (MAF bZIP transcription factor)
- ETS1 (ETS proto-oncogene 1, transcription factor)
- XPO7 (exportin 7)
- ANK3 (ankyrin 3)
- DEFB1 (defensin beta 1)
- AREG (amphiregulin)
- HLA-DQB1 (major histocompatibility complex, class II, DQ beta 1)
- STOM (stomatin)
- RCAN2 (regulator of calcineurin 2)
- KIT (KIT proto-oncogene, receptor tyrosine kinase)
- BSG (basigin (Ok blood group))
- COL6A1 (collagen type VI alpha 1 chain)
- GANAB (glucosidase II alpha subunit)
- MAN1A1 (mannosidase alpha class 1A member 1)
- HNRNPA0 (heterogeneous nuclear ribonucleoprotein A0)
- METRN (meteorin, glial cell differentiation regulator)
- NMU (neuromedin U)
- MEF2C (myocyte enhancer factor 2C)
- AP2B1 (adaptor related protein complex 2 subunit beta 1)
- SLC1A1 (solute carrier family 1 member 1)
- TIMP3 (TIMP metallopeptidase inhibitor 3)
- S100A2 (S100 calcium binding protein A2)
- TFF1 (trefoil factor 1)
- FOS (Fos proto-oncogene, AP-1 transcription factor subunit)
- GNG11 (G protein subunit gamma 11)
- DPYSL3 (dihydropyrimidinase like 3)

Down-regulated or lower (35):
CLU, ASAP2, YTHDF1, DPT, MAL, STAT6, EMP1, FABP5, CKS1B, LGALS3, CTSH, SMYD2, MSLN, ANXA3, FBXL12, MAGEA3, TARBP1, CDC42BPA, KRT7, EPAS1, ADI1, STXBP6, MAGEA6, FGF9, ALDH1A3,
VTCN1, ASNS, STK26, ODC1, GPNMB, CD9, RIOX2, MAGEA12, GRN, MET
